# lincZFP161 experiment 10

Organism: Homo sapiens
Source: LncRNA2Target, expression changes after lncRNA knockdown or overexpression

Genes that go up (770):
A2M, ABAT, ABCA8, ABCC1, ABCD1, ABHD17C, ABI2, ACAP3, ACOD1, ACVR2A, ADA2, ADAM19, ADAM23, ADAMTS2, ADAP1, ADD1, ADGRA2, ADGRA3, ADGRG5, ADGRL2, ADGRL3, ADI1, ADIRF-AS1, AFAP1, AGO1,
AGPAT1, AGT, AHRR, AKR1B10, ALDH1A1, ALDH1A3, ALDH1L2, ALG14, ALG9, ALKBH5, ALPK2, AMN, AMOT, AMOTL2, AMPD2, ANAPC11, ANAPC5, ANGPT1, ANKRD33B, ANO4, ANXA11, AP5S1, APCDD1L, APRT, ARB2A,
ARC, ARHGAP17, ARHGAP35, ARHGEF17, ARHGEF26, ARL3, ARL6IP4, ARLNC1, ARPC1B, ASMTL, ATAT1, ATOH8, ATP13A1, ATP5MJ, ATP6V0A2, ATP8B2, ATPSCKMT, AVPR1B, AXL, B3GALT2, B4GALT5, BACE2, BAG6, BCL9, BMP1,
BRD1, BRD3, BTG2-DT, BTG3, C12orf57, C17orf100, C2CD4B, C9orf50, CABIN1, CARD10, CAT, CCDC80, CCL26, CCNB1IP1, CCNI, CD248, CD276, CD320, CDAN1, CDH11, CDH6, CDK16, CDK2AP1, CDK6, CEMIP,
CFAP119, CFAP206, CFAP73, CGA, CHASERR, CHD3, CHD4, CHP1, CHPF2, CHPT1, CHRAC1, CHRDL2, CHRM2, CHST14, CHSY3, CHURC1, CKAP4, CLASRP, CLEC11A, CMTM4, CMTM6, CNN3, CNNM2, CNOT2, CNPY4,
COASY, COL14A1, COL18A1, COL1A1, COL1A2, COL3A1, COL4A2, COL5A1, COL5A3, COX18, COX6C, COXFA4, CPE, CPSF1, CPXM1, CPZ, CREB3L1, CRLF1, CRTC3, CSDE1, CSNK1D, CTNNB1, CTTN, CUEDC1, CXCL1,
CXCL17, CXXC5, CZIB, DACT1, DANCR, DCAKD, DCHS1, DCUN1D2, DCXR, DEXI, DGCR8, DHRS3, DLG5, DNAAF1, DNAAF2, DNER, DNM1, DOCK6, DOK5, DOK6, DPY19L1, DPY19L3, DQX1, DRAM1, EEF1A1,
EEF1A2, EEF2, EFNA4, EFS, EGFLAM, EHBP1, EIF3L, ELF2, ELF4, ELN, ELOVL5, ENAH, ENDOV, EP300, EPB41L2, EPC2, EPHA5-AS1, ERGIC2, ETV6, EVI5, EVL, FABP4, FAM107B, FAM114A1, FAM168B,
FAM171A1, FAM20C, FAM43A, FAM89B, FARP1, FASTK, FAT2, FBLN1, FBN1, FBXL12, FBXL7, FERMT2, FGD1, FGD5-AS1, FGL2, FIBCD1, FKBP7, FLJ38576, FOCAD, FOXF1, FOXF2, FOXK1, FSTL1, FTO, FZD1,
FZD7, G6PD, GAA, GAL, GALNT10, GANAB, GARRE1, GAS1, GAS7, GASK1A, GATA6, GBF1, GCAT, GDF11, GFPT2, GHR, GID8, GIP, GLIPR2, GNAS-AS1, GNB2, GNE, GOLGA2, GOLM2, GPC1,
GPC6, GPD2, GPR137C, GPR161, GPRASP1, GPX8, GRHL3, GSR, GULP1, H1-3, H4C3, HAUS1, HAUS4, HDAC4, HDDC2, HDGFL2, HDIP1, HDLBP, HEBP2, HECTD3, HEG1, HEIH, HGFAC, HHEX, HMCN1,
HNRNPLL, HNRNPUL1, HNRNPUL2, HOPX, HOXA3, HOXA4, HOXA5, HPS6, HSPA5, HTRA1, HUNK, ICAM3, ID2, ID3, IDH2, IER5L, IFNAR1, IGFBP3, IGLV7-43, IL13RA1, IL1RAP, IL21R, IMPA2, INAFM2, ING1,
INPP5E, INTS8, INVS, IRF2BP2, IRF2BPL, IRX2, ISL2, ISOC2, ITGA8, ITGAE, ITGB3BP, JADE3, JARID2, JMJD8, JOSD2, JTB, KATNIP, KAZALD1, KCMF1, KCNA5, KCND2, KCNJ11, KCNK6, KHDC4, KIAA2013,
KIRREL1, KIRREL3, KLHL13, KMT2D, KRABD5, KRT6C, KRT79, KRT81, LAMA2, LARGE1, LBH, LDB1, LHFPL6, LIAT1, LIN7A, LINC00294, LINC00319, LINC00474, LINC00960, LINC01963, LINC02274, LINC03040, LNP1, LOC100505501, LOC100653021,
LOC400794, LOC403323, LOC728392, LOC730101, LOH12CR2, LONP1, LOX, LRFN1, LRP4, LRP6, LRPAP1, LRRC17, LRRC23, LRRC61, LRRN3, LSM14A, LTBP4, LUM, LYPD1, LYPD6B, LYSMD1, MAGED1, MAGEH1, MAML1, MANF,
MAP3K11, MAP3K3, MAP4, MAPK10, MAPK7, MARCKS, MARCKSL1, MARK4, MBD3, MBD6, MDC1, MDFIC, MED12, MED14, MED28, MEDAG, MEIS1, MEIS2, METTL21A, METTL22, MEX3A, MEX3D, MFAP2, MFAP4, MGP,
MLEC, MLLT3, MRI1, MRPL23, MTA1, MTCL1, MTHFD1L, MUM1, MXRA7, MYH10, MYOCD, MZT2B, NAA38, NACC2, NARS2, NCOR2, NDUFB11, NECTIN3, NEFH, NES, NFE2L3, NFIX, NHSL1, NID1, NKX3-1,
NMT2, NOA1, NOL4L, NOP53, NOTCH1, NOTCH3, NPAS1, NPHP4, NPR3, NR1D2, NR2F1, NR4A2, NRGN, NRXN3, NSL1, NT5DC2, NTM, NTN4, NUBP2, NUDT2, NUP43, NXN, OLFML3, OLR1, ORAI2,
OSGIN1, P3H1, PABPC3, PACS1, PACSIN3, PALLD, PAPSS2, PAQR5, PARD3, PAX8-AS1, PCDH10, PCDH18, PCDH7, PCDHB14, PCDHB15, PCDHB16, PCDHB7, PCGF2, PCOLCE, PCP2, PDCD2, PDGFD, PDGFRA, PDIA4, PDLIM2,
PDS5B, PDXP, PEDS1, PER2, PFKP, PGBD2, PGBD4, PHC2, PHETA2, PHF1, PHF14, PHF2, PIGK, PIGX, PIR, PITPNA-AS1, PLA2G12A, PLAC9, PLEKHG2, PLPPR2, PLPPR4, PLXND1, PMEPA1, PNPLA4, PNPLA6,
POFUT4, POLR2J4, PPM1B, PPP1R10, PRDX6, PRKACB, PRKD1, PRKRA, PRKX, PRPS2, PRPSAP1, PRR12, PRRX2, PRTFDC1, PTDSS1, PTGER2, PTOV1, PTPN23, PTPRS, PXMP2, PXMP4, PXYLP1, PYCR1, QARS, R3HCC1,
RAB30-DT, RAB34, RAB40B, RABL6, RAD1, RAI1, RAMP3, RARRES2, RASL10A, RASL11A, RASSF2, RAVER1, RAX2, RBM10, RBM15B, RBMS3, RCAN2, RCN2, RECK, REEP4, RELN, REPIN1, RFNG, RFPL2, RILPL2,
RIN2, RNASEH2B, RNASEH2C, RNF128, RNF145, RNF24, RNPEP, ROMO1, RPL10L, RPL14, RPL22, RPL28, RPL31, RPL5, RPLP2, RPS14, RPS27L, RPS6KB2, S100A4, S100A7A, S1PR1, S1PR3, SALL1, SALL2, SAMD11,
SCAMP2, SCARF2, SCYL1, SDC3, SDC4, SDHD, SEC16A, SEC31A, SEMA4C, SEMA4D, SEPHS1, SEPTIN9, SERPINE2, SFRP1, SFXN1, SFXN5, SGK1, SGPL1, SH3BP1, SH3BP2, SH3BP4, SH3GL1, SHISA3, SHISA4, SHMT2,
SHROOM3, SIN3A, SIX1, SLAMF1, SLC11A2, SLC1A1, SLC1A4, SLC27A1, SLC29A3, SLC2A4RG, SLC38A12, SLC39A1, SLC3A1, SLC44A1, SLC48A1, SLC7A2, SMAD3, SMARCA5, SMARCB1, SMARCC1, SMARCC2, SMCO4, SMDT1, SMG5, SMG6,
SMIM43, SNAP25, SNHG32, SNHG6, SNHG9, SNRK, SNX5, SOHLH1, SPATA2, SPATS2, SPESP1, SPHAR, SPOCK1, SRGN, SRSF12, SSR2, SSUH2, SSX2IP, STK38L, STMP1, STOX2, STT3A, STXBP6, SULF1, SULF2,
SULT1A1, SUMF2, SV2A, SWI5, SYN3, SYNPO, SYT15, SYTL5, TAF10, TAF6, TBC1D8B, TBX3, TBX5, TCF3, TCF7L2, TCFL5, TEAD2, TENT5A, TES, TEX13B, TEX261, TEX35, TFPI, TGFB1, THAP7,
THAP9-AS1, THBS2, THBS3, THOC5, THRB, TIMP1, TINAGL1, TLE2, TMC4, TMEM167A, TMEM237, TMEM258, TMEM263, TMEM47, TMEM52B, TMSB15B, TNFAIP6, TNFRSF10D, TNFSF4, TOX, TPCN1, TPD52L1, TRAPPC2, TRAPPC5, TRAPPC9,
TRHDE, TRIB2, TRIM8, TRIO, TRPV4, TSHZ1, TTC19, TTC3, TTC39C, TTC41P, TTYH3, TUFM, TUSC1, TUSC3, TWIST1, TXLNA, UACA, UBE2I, UBE4A, UBR3, UGGT2, UNC119B, UNC5B, UQCRQ, USE1,
USF2, USF3, USP3, USP44, USP6NL, UTP14C, VASN, VCAM1, VCAN, VGLL4, VPS51, WASF1, WDR45B, WDR83OS, WDTC1, WNT10B, WTAP, WWC3, XIST, ZBTB4, ZC3H4, ZC3H7B, ZCCHC3, ZDHHC20, ZFAND3,
ZFP1, ZFP36L2, ZFPM2, ZNF264, ZNF268, ZNF469, ZNF503, ZNF512B, ZNF561-AS1, ZNF580, ZNF630, ZNF687, ZNF707, ZNF721, ZNF821, ZNF830, ZNF846, ZNF93, ZSCAN4, ZXDA

Genes that go down (961):
AADAT, ABCC3, ABCF3, ABHD12, ABHD5, ABHD6, ABRACL, ACAT2, ACSL5, ACTR2, ACTR8, ACTRT3, ADAM10, ADAMTS19, ADAR, ADGRE5, ADGRG6, ADGRL4, ADO, ADORA2B, ADPGK, ADTRP, AIFM1, AKAP8L, ALDH9A1,
AMPD3, AMPH, ANAPC13, ANAPC7, ANKFY1, ANKRD27, ANKRD29, ANKRD33, ANKRD35, ANPEP, ANTXR1, ANXA3, AP1AR, AP3B1, AP5M1, APBA1, APBA2, APC, APOBEC3C, APOE, ARF1, ARFGAP2, ARFGEF1, ARFRP1, ARHGAP12,
ARHGEF28, ARID4A, ARL1, ARL2BP, ARL8B, ARMCX1, ARMCX5, ARNT2, ARPP19, ARRDC4, ASAH1, ASB13, ASB2, ATG7, ATL1, ATP2B1, ATP6AP1, ATP6V0A1, ATP6V0C, ATP6V0D1, ATP6V1A, ATP6V1B2, ATP6V1C1, ATP6V1D, ATP6V1H,
ATPAF2, B3GALNT1, B3GNT2, BATF2, BCAP29, BCAS4, BCL2A1, BCL2L1, BDKRB1, BEX1, BEX4, BFAR, BLCAP, BMP2, BMPER, BNC1, BORCS7, BPGM, BRI3, BST2, BTN2A2, BTRC, C14orf119, C1GALT1, C1GALT1C1,
C1orf115, C1orf216, C2CD2, C5orf22, C7orf25, CACNA2D1, CALB2, CALCOCO2, CALHM6, CALU, CAMK2D, CAPG, CARD6, CARS1, CARS2, CASP3, CAST, CBLN2, CCDC107, CCDC14, CCDC30, CCDC9B, CCK, CCN3, CCNT2,
CD109, CD14, CD163L1, CD164, CD4, CD59, CD9, CDA, CDC37, CDC37L1, CDCP1, CDK7, CEP112, CEP250, CERS2, CERT1, CETN2, CFAP251, CFAP263, CFL2, CHM, CHMP2B, CHST10, CITED2, CLCN3,
CLDN1, CLEC2B, CLIC1, CLIC4, CLMB, CLTA, CMAS, CMPK2, CNDP2, CNIH3, COA6, COA7, COG3, COMMD4, COMMD7, COPE, CPNE1, CPNE3, CRAMP1, CREBL2, CRNKL1, CRYM, CRYZ, CSF2, CST1,
CSTB, CTNS, CTSK, CTSL, CTSZ, CXCL11, CYCS, CYP3A5, CYP4V2, CYSTM1, CYTL1, DAAM1, DAB2, DAGLB, DCTN4, DCTN5, DDIT4L, DDX3Y, DDX42, DDX60L, DEDD2, DENND3, DERL1, DGAT2, DGKA,
DHRS7B, DHX58, DISP1, DMAC1, DMTF1, DNAAF4, DNAJA1, DNAJB14, DNAJB4, DNAJB6, DNAJC11, DORIP1, DPP4, DRC9, DUBR, DUS3L, DUSP10, DUSP18, DUSP5, DUSP6, DYRK3, ECM1, EFL1, EHF, EIF1AY,
EIF2AK2, EIF3D, EIF6, ELMO2, EMC4, ENOSF1, ENPP4, EOGT, EOLA2, EPHB1, EPHX4, EPS8L2, EPSTI1, ERAP2, ERC1, EREG, ERG28, ERICH5, ERMARD, ETS2, EXD2, EXOC1, EXOC2, FADS3, FAHD1,
FAIM, FAM162B, FAM167A, FAM171B, FAM219B, FAM221A, FAM234B, FAM32A, FBXL2, FBXO38, FBXO6, FCMR, FDFT1, FERMT1, FIBIN, FICD, FIP1L1, FKBP1A, FLNB, FLVCR2, FMR1, FNIP2, FOLR3, FOXQ1, FRMPD4,
FUCA2, FUOM, FYRD1, FYTTD1, G0S2, GALNT3, GALNT7, GAPLINC, GBP1, GBP3, GCNT2, GDAP1, GDF15, GDF5, GDI2, GFM2, GK, GLMN, GLMP, GLOD4, GLRX3, GM2A, GMPR, GNAI3, GNB5,
GNPDA1, GOLGA7, GOPC, GOT1, GPATCH11, GPCPD1, GPKOW, GPNMB, GPR68, GPX3, GSAP, GSDME, GSKIP, GTF2E1, GTF2H1, GYPC, H2BC21, H2BC8, H4C8, HABP4, HADHA, HAPSTR1, HEATR5B, HEBP1, HERC4,
HERC5, HERC6, HIPK3, HK1, HK2, HM13, HMGN4, HNRNPCL1, HOXA7, HOXB5, HPS3, HSD3B7, HSPA8, HSPBAP1, IDI1, IFI16, IFI27, IFI30, IFI35, IFI44, IFI44L, IFI6, IFIH1, IFIT1, IFIT3,
IFIT5, IFITM1, IFITM2, IFT46, IFT74, IFT88, IL12A, IL13RA2, IL24, INSIG2, IPO8, IRAK2, IRF7, IRF9, IRS2, ISG15, ISG20, ITGA3, ITGB3, ITPKB, ITPR3, ITSN2, JMJD1C, JOSD1, JUN,
KCNJ15, KCTD4, KCTD5, KDM5D, KDSR, KIAA1217, KIFAP3, KLC1, KLF5, KLF6, KLHL12, KLHL22, KPNA1, KRT19, KYNU, LACTB, LAMA1, LAMTOR5, LANCL1, LAP3, LARP7, LGR4, LIF, LIMA1, LIMK2,
LINC00520, LINC00667, LINC00968, LINC00973, LINC01116, LINC01588, LINC02901, LIPA, LMBR1, LNPEP, LOC100126784, LOC100130938, LOC100996419, LOC286437, LOC374443, LOC728613, LOC90784, LRRC2, LRRC75A, LSS, LTAP1, LY6E, LY96, LYPLA1, LYST,
M6PR, MAB21L1, MAD1L1, MAGEF1, MAMDC2, MAN2A1, MANEA, MAP1LC3B, MAP3K7CL, MAP9, MAPK1, MAPK13, MAPKAPK3, MARCHF7, MBTPS1, MBTPS2, MCCC1, MCL1, MCM3AP, MCTP1, ME1, MED7, METTL8, MFAP3, MFN1,
MFSD12, MFSD8, MICA, MICU1, MIMS1, MINDY2, MINDY3, MIPEP, MLH3, MLKL, MLLT10, MMAA, MME, MMP1, MMP12, MMP2, MMP25-AS1, MMP3, MOAP1, MOCOS, MORC2-AS1, MPP4, MR1, MREG, MRFAP1L1,
MRPL44, MRPS28, MRRF, MRS2, MT1F, MT1M, MTCL3, MTERF2, MTHFD2L, MTMR14, MTSS1, MVD, MVP, MX1, MX2, MYD88, MYL12B, MYOZ2, MYPN, NAGK, NAP1L5, NAPA, NARS1, NCF2, NCOA3,
NDFIP1, NDFIP2, NDUFA12, NECAP1, NEDD4, NEU1, NIT2, NLGN4Y, NLRC5, NMD3, NME5, NMRK1, NOP10, NPBWR1, NPC1, NPL, NRAV, NRBP1, NRG1, NRIP3, NRROS, NRSN2, NSDHL, NSG1, NSMCE2,
NSUN5, NT5C3A, NUDC, NUDCD3, NUDT16, NUDT6, OAS1, OAS2, OAS3, OASL, OCIAD1, OCIAD2, OCRL, OGA, OGDH, OGFRL1, OR1C1, ORMDL1, OSBPL2, OSBPL3, OSTM1, OTUB2, OXA1L, OXTR, P2RX4,
P2RX5, PACC1, PACRGL, PAFAH1B1, PALB2, PANK4, PANX1, PAQR3, PARP10, PARP12, PARP9, PATL1, PBX3, PCGF5, PCNX4, PCYT1A, PDE4DIP, PDGFC, PDK1, PDP1, PELO, PFKM, PGM5, PHF23, PHOSPHO2,
PIAS1, PIERCE2, PIGB, PIK3C2A, PIK3C3, PIK3CB, PIP4K2C, PITX3, PKIB, PLA2G15, PLAA, PLD6, PLEKHB2, PLEKHM1, PLEKHO1, PLGRKT, PLSCR1, PMAIP1, PNPLA3, POC1B, POLK, POLR3C, POR, POU2F2, PPM1K,
PPP1R2, PPP1R7, PPP2R1A, PPP4R3B, PPP5C, PRELID3B, PRKAA2, PRKCD, PRKG1, PROSER2, PRPF3, PRPF6, PRPS1, PRUNE2, PSEN1, PSEN2, PSENEN, PSG5, PSG9, PSMB8, PSMD10, PSPC1, PTCHD3P1, PTGDS, PTGFR,
PTK2, PTPN12, PTPRF, PTPRK, PTRH1, PUS10, PXK, PYDC1, QNG1, QRSL1, QTMAN, R3HCC1L, RAB10, RAB11A, RAB11FIP2, RAB18, RAB1A, RAB31, RAB5B, RAB7A, RAB9A, RABEP1, RAC2, RAD17, RAD50,
RAI14, RALA, RALB, RALGAPA1, RANBP17, RANBP2, RANGAP1, RAP1GAP2, RBFA, RBM18, RBM34, RBMS1, RBPJ, RCAN1, RDH11, REEP3, REL, RETSAT, RFTN1, RGS17, RGS20, RGS3, RHBDD1, RHBDF2, RHOB,
RIGI, RIPK1, RIT1, RMDN1, RMND1, RNF113A, RNF149, RNF19A, RNF6, RNH1, RNMT, RPAP3, RPS24, RPS4Y1, RPS6KA3, RRAGC, RRP12, RSAD2, RSL24D1, RTP4, RUFY1, S100A11, SAMD3, SAMD8, SAMD9,
SAMD9L, SAMHD1, SAMTOR, SBSN, SC5D, SCD5, SCFD1, SCG5, SCIN, SCO1, SCRN1, SCUBE2, SDSL, SECISBP2, SELENOI, SEMA3C, SEMA4F, SEPTIN2, SERHL2, SERPINB1, SERPIND1, SERPING1, SETDB2, SETX, SFR1,
SGCE, SHISAL1, SIGIRR, SIN3B, SIRT7, SLC12A4, SLC15A4, SLC16A6, SLC18B1, SLC20A2, SLC22A4, SLC22A5, SLC25A13, SLC25A43, SLC29A1, SLC2A3, SLC31A2, SLC33A2, SLC35D2, SLC35F3, SLC35F5, SLC35G2, SLC38A6, SLC38A7, SLC39A13,
SLC39A9, SLC3A2, SLC43A3, SLC49A4, SLC4A7, SLC66A1LP, SLC9B2, SLFN5, SMIM15, SMIM26, SMYD3, SNAP23, SNAP29, SNCA, SNHG18, SNORD114-3, SNRK-AS1, SNRNP27, SNRPC, SNX1, SNX13, SNX14, SNX16, SNX2, SNX24,
SNX25, SNX4, SNX9, SP1, SP100, SP110, SP140, SP140L, SPAG1, SPATA20, SPATA4, SPCS3, SPG7, SPNS1, SQOR, SQSTM1, SRP54, SRP9, SRPK1, SRR, SRSF5, SS18, ST3GAL4, STAT1, STC1,
STC2, STING1, STK32B, STK33, STK38, STX12, STX3, STX4, STX7, STXBP1, SUGCT, SYNE3, SYNPO2, SYTL3, TAB2, TAF12, TAP1, TAP2, TAPT1, TBC1D2, TBC1D23, TBCC, TBP, TCAIM, TCEAL1,
TCEAL4, TCEAL8, TDP2, TDRD7, TEX26, TFIP11, TFPT, TGFBR3, TGIF1, THAP6, THEMIS2, TIMM10B, TIMM8B, TINF2, TLCD5, TLR3, TM4SF1, TMED2, TMEM119, TMEM135, TMEM154, TMEM161B, TMEM200A, TMEM220, TMEM259,
TMEM267, TMEM44, TMEM62, TNFRSF10A, TNFRSF1B, TOLLIP, TOM1L1, TOP6BL, TOR1AIP1, TP53BP2, TP53I3, TPD52L2, TPRG1L, TRAK2, TRAPPC11, TRAPPC2L, TRAPPC6B, TRIB3, TRIM14, TRIM2, TRIM21, TRIM23, TRIM25, TRIM32, TRIM44,
TRIM6, TRIM69, TRIP4, TRNT1, TRPC1, TRPV2, TSC22D4, TSG101, TSPAN10, TTC1, TTC12, TTC29, TTC32, TTC7B, TTLL5, TTTY14, TTTY15, TUBA4A, TXLNGY, TXN, TXNRD2, UAP1L1, UBE2V2, UBE2W, UBXN4,
UBXN7, UCP2, UGCG, UNC93B1, UPP1, UPRT, UQCC1, UQCC5, UQCR10, UROD, USP53, USP9Y, UTY, VAC14, VAMP3, VCPIP1, VMA12, VPS25, VPS26A, VPS26C, VPS29, VPS33B, VPS35, VPS35L, VPS45,
VPS4B, VPS8, WDR19, WDR47, WNT16, WSB1, WWP1, XAF1, XPO7, YTHDF2, YTHDF3, ZBTB25, ZBTB43, ZBTB6, ZC3H12C, ZCCHC2, ZFP28, ZFY, ZFYVE26, ZMYM6, ZNF146, ZNF160, ZNF215, ZNF24, ZNF317,
ZNF397, ZNF438, ZNF518B, ZNF600, ZNF622, ZNF638, ZNF697, ZNF75A, ZNF880, ZNFX1, ZNHIT1
